# Monocyte Jia Poor Methotrexate GSE81259 1

Organism: Homo sapiens
Source: Enrichr library RNAseq Automatic GEO Signatures Human
Set type: genes differentially expressed between conditions of a GEO RNA-seq study

Up-regulated or higher (250):
CPEB2, GK, PPTC7, RNF13, COX4I1, RCHY1, YPEL2, RAP2C, DERA, EIF4H, VDAC2, FOS, AP3S1, CHMP1B, EMC7, FTH1, COX7A2L, PNRC1, NFIL3, SYF2, OLA1, ITM2B, C19orf38, ABHD13, CYB5R4,
BABAM2, QTMAN, TPM3, SNAP23, RAB2A, BEST1, YBX1, OSM, PTBP3, CLIC4, EIF4A1, CDC42, CMTM6, SELENOK, RNF138, C1D, BCL3, YWHAZ, GNAI3, NFKBIZ, GRB2, JUNB, ADM, MAP3K8, GLTP,
CGRRF1, SSBP1, C5AR1, RNF144B, SNAP29, TMED7, SEM1, CSRNP1, VAMP7, CLEC2B, CD69, AMD1, ATP6AP2, CNTF, YPEL5, TSLIG1, B2M, GLUL, BNIP3L, MYL6, DTD1, BCAP29, RAB18, ATP5F1C, MICU1,
TUBA1A, STK24, ARF6, NAMPT, CDKN2D, C9orf72, LDHAP2, SCCPDH, CHPT1, RGS1, CPEB4, PDAP1, GNG10, MCL1, UQCRFS1, TMX1, LMBRD1, QKI, CDKN1A, N4BP2L1, MAPRE1, LSM12, MPC2, RHOA, ARHGDIB,
PELI2, KIF5B, LAPTM4A, DSC2, MORF4L1, DUSP1, JUN, UBE2E1, BLOC1S2, SPOPL, ZC2HC1A, MZT1, GOLGA7, CAPZA2, ANKRD13A, HNRNPC, CD55, SRGN, RAP1A, TIPARP, CHMP2B, GNB1, NMD3, SLC2A3, CTBS,
NFKBIA, SOCS3, ZEB2, AMD1P4, UBE2D1, CYSTM1, TXNDC12, AATF, SHOC2, VAPA, SCAMP1, TXN, TMCC1, GMDS, PTP4A1, SAMTOR, EIF1, OAT, TMEM167B, LAMTOR5, TAX1BP1, BTG2, TMBIM4, SH3BGRL, PSMB2,
EID1, KMT5A, CYCS, HNRNPH2, LYPLA1, KLF11, TMEM230, PSMA1, FBXW4P1, UBE2D3, HUS1B, MAP6D1, SLC71A1, ZFP36, ATP5MJ, CCNY, DHX40, WAC, MTPN, UBL3, STAU1, FAM177A1, SOD2, TAB2, DIAPH2,
STK17B, CYRIB, GYG1, CNBP, RPL22L1, SLC9D1, LCP1, HPRT1, CHCHD3, ARPC2, LAMTOR1, MPC1, RGS2, DYNC1LI1, ERP44, PIM3, EAF2, NDUFA1, ME2, ATP6V1G1, HMGB2, CHMP4B, MKRN1, CSTB, LDHA,
UBE2R2, TENT4B, CH507-42P11.8, CWC27, GPR3, STX11, HNRNPK, H3-3A, RHOT1, SAT1, MOB4, MYL12B, MAP1LC3B, KLF10, PSMD9, COXFA4, PSMA2, ARPC3, MTRF1L, COX7B, SDCBP, RAB6A, FCAR, GDI2, CXCR4,
H3-3B, SNX10, DAZAP2, RAD23B, CCDC6, NPL, RSL24D1, OSTF1, EIF3H, NXT2, DEK, PRPF18, SEC11A, PTP4A2, MXD1, FOSL2, TMEM242, STMP1, RB1, SNX6, SAP18, MMGT1, FAM110B, FTL, COPS2

Down-regulated or lower (250):
TRIM32, ZNF436, ZNF780A, RAD1, RP11-57K17.1, AMMECR1L, ZNF740, CCR12P, ZKSCAN2, MAP3K4, CDH24, HARS2, TMEM63A, NUP205, ASTE1, ANKRD34A, ZNF236, MLEC, GCN1, ZNF419, MFAP3, DENND2D, PYGO2, CDON, PRR3,
ZNF417, RBM12B, FIGNL2, TRAV19, DNAJC27, AC084219.2, ILF3, PPP1R13B, ZNF443, PTPN7, MSTO2P, MYH3, OLFM2, HIF1AN, NPR2, C16orf54, AC011290.5, WDR33, GALT, WDR5B, ZSWIM3, ZNF691, CHD4, ZNF845, CSTF1,
ELP1, ID3, NEURL4, GTF3C4, STAG3L3, ANKRD27, PPRC1, ZNF211, FAM43A, TRDV3, RTN4R, DIDO1, PAQR8, PRRC2B, ZSCAN2, CTAGE7P, GDF11, NCOA5, FANCG, FADD, ZNF574, RRP8, ZNF776, TNFRSF25, SLC20A2,
TBP, ZNF606, CHAMP1, ZMYM3, ZNF397, ZNF175, USP27X, OSBP, GIMAP5, ZNF202, SLC26A1, RPP38, SALL2, ZBTB9, BCDIN3D, KIFBP, ZSCAN22, PEX12, DNAJC28, SKP2, CFAP157, ANKRD52, ANKRD17, RBM5, GUSBP1,
ZNF346, METTL18, TUBGCP4, KDF1, DGCR8, CUZD1, AMIGO1, ANKMY1, YAE1, MED23, RNF145, FAM222B, RARG, PNMA8B, FUS, EPHA1, ZBED8L, ZNF764, ZNF785, ARHGEF5, DNAJC11, RTL10, TADA2A, NOG, HEATR5B,
MOCS3, SEMA4D, STAG3, CTD-2561J22.2, CNOT12, EZH1, PDCD11, SEMA4C, RP3-468K18.6, EVC2, TSTD2, EMC9, LINC02693, DSTNP1, ZFP3, GPR55, GPN2, BTRC, SLC35D1, CXCR3, FANCF, ACTR8, FAM120B, SMARCC2, C1orf74,
ZNF79, SLC9A3, RAD51D, KLHL9, COQ6, ACIN1, MED18, PPAN, LPCAT4, CEP250, EML5, PPT2, LEAP2, ZNF547, KLHL25, ANKHD1, BCL9, FNBP4, MRM1, DCAF1, AC025335.1, FBXO21, UNC119B, SDHAP1, ZNF823,
SPATA32, MEAK7, NDRG2, MYCN, RPL32P3, SEC24C, SRRD, SAFB2, ZNF200, TNRC6A, ZNF557, PIGG, CDK20, ZNF550, TCEANC, LTO1, C3orf52, ZNF230, AGAP5, CCNL2, ZNF830, AC006014.7, ZBTB40, CYB561D1, TRAV36DV7,
CHTOP, KBTBD6, MOB3C, CLK1, NOP9, ADNP, SEMA4G, GLRXP3, RIMBP3C, ZNF212, TMEM177, ZSCAN26, CLDN12, PARS2, ZNF182, XPO5, SV2A, DDX55, PLEKHA8, LCMT2, ALKBH1, ZFP30, ALS2CL, ZNF767P, RP11-1277A3.2,
ZNF530, RP11-175P13.3, ZC3H10, TP53RK, RP11-366M4.11, KBTBD7, GIMAP7, ZBTB3, ZNF239, MYO18A, ZNF614, KDM8, TIFAB, USP21, LENG1, AJUBA, AMOT, CDK5RAP2, ZNF416, JRK, SIMC1, NAA35, ZKSCAN4, ZNF222, CEP89

Study: GSE81259
